# PUS7L

Organism: Homo sapiens
Source: CM4AI KOLF21J CRISPRi Gene Perturbation Atlas, Harmonizome

Up-regulated genes (246):
NOP2, TCEA3, FAAP100, TEX55, ADAMTS15, BCO1, RBM14, PCDHGA3, ARSI, FAM221B, SERPINA12, NDUFB6, TWIST1, AADACL3, SLC22A9, TRPV3, OAS3, PCDHA9, C8orf48, TRPM1, ANKRD13D, LURAP1, TUBA3D, RHO, B4GALNT2,
TMEM212, TMPPE, MBOAT4, ECE2, SHISA3, ACAD8, SLC28A2, GLP2R, ANKRD30A, TULP2, DEGS2, METAP1, KLHDC1, CACNB1, PODNL1, ADGRA1, POU2F1, PDE1B, DKK1, SERPINC1, EFCC1, CACNA1H, CTXN2, PLA1A, CCDC198,
CX3CL1, CDAN1, TACR2, MAP3K19, GAGE10, PCDH8, TBCCD1, MBD6, CHADL, LIX1, ADRB1, GSTT2, LMBR1, CXCR4, DOCK8, C1orf162, HKDC1, ESAM, SLC22A14, RELT, RNF183, AKR1A1, CCDC194, NT5E, PTPRQ,
PCDHA3, DMKN, LSM14A, HSPA4L, KLK2, PTGDR, TMEM271, LIPJ, KLK6, PDZRN4, DSN1, PRDM4, LOX, GAS2L2, TDRD10, RPS29, PDYN, SH3TC1, PCDHGB4, FIBIN, DEMA1, EDAR, SRSF9, S100A1, NELFA,
SPDYE6, GP1BB, PRSS54, GUCY2D, ADAD2, UAP1, ERCC3, MUC22, OR6B1, MPO, EIF2B1, IFNE, LEF1, UBQLN1, NR5A1, CCR6, CFAP119, SCML4, COG3, HAPLN2, AQP7, CCDC120, RSPH10B, SMCO3, C9orf57,
RAD54L2, ZNF292, PDCD1, RBBP8NL, PCDHGB3, SP100, CFAP91, STOML1, GPR68, HTR6, RBPJ, PPP1CC, SH3BP1, SCIN, VTI1A, CD86, ITGA10, LENEP, ABCG5, LEO1, IFITM10, SIGLEC11, EXTL1, TCN1, ZNF689,
CNGB3, MOGAT3, KLK5, RARS2, TATDN3, PTGER2, C2orf78, SULT1A2, FITM1, ATOH1, GFOD2, GJB6, CEACAM16, ASAH1, GALNTL5, TGFB3, SPMIP3, DNAAF1, GARIN1A, FXYD2, CLCF1, ITK, PCDHGB1, RTN4RL1, KIF12,
ADAM2, CACNA1S, MEFV, COX8C, GNA14, MSL3, SAXO5, C19orf53, SPAG11B, VSIR, SLC66A2, PEF1, KRTAP5-2, CDH17, STAMBP, C10orf105, MB, F13B, UBXN4, RNF227, PCGF1, RSPH1, FBXW10, INSM1, PCDHGB2,
NBEAL1, NTN5, GFRAL, TMPRSS15, IL12A, GCSAML, POP7, MIA, KLF7, HAO2, MCM2, LYL1, PSTPIP1, NXPE4, SERPINI1, SP140, TNFSF18, SRSF7, PLA2G2C, SERPINB8, VCX3A, PIK3C2G, KHDC1L, TMEM88, ZAN,
TEX46, CD300LG, LGI1, TBC1D22B, DCTPP1, CYP3A43, AQP6, DAND5, MAGEC3, FAIM2, MS4A4E, SLC25A11, TEX48, SH2D6, RNASE7, LY6G5C, CCDC87, RTP4, PPP1R15A, SERINC4, GPR21
